ONX-0914
Homo sapiens, Harmonizome dataset LINCS L1000 CMAP Chemical Perturbation Consensus Signatures

Set type: small molecule perturbation
Association: gene-small molecule associations by differential expression of gene following small molecule perturbation
Measurement: gene expression by L1000 assay

Increased expression (3):
- HSPA8 (heat shock protein family A (Hsp70) member 8)
- ARID4B (AT-rich interaction domain 4B)
- SNAP25 (synaptosome associated protein 25)
